urapidil-6455
Homo sapiens, Harmonizome dataset CMAP Signatures of Differentially Expressed Genes for Small Molecules

Set type: small molecule perturbation
Association: gene-small molecule associations by differential expression of gene following small molecule perturbation
Measurement: gene expression by microarray

Increased expression (99):
ADPRM, CLDN14, OR52A1, RASAL2, GGT1, TNFAIP3, SLC25A23, PDK2, SNAPC2, PRY, CPED1, CST4, FUT6, STATH, CYP24A1, ADGRE2, ZNF532, A4GNT, ACTG2, MAOA, TRBC1, PITX1, SLC30A3, GPR27, PAX5,
THY1, ESR1, PRKG2, H2BC13, AKR1B10, KRT15, ZNF750, KCNMA1, TCP11L1, CD52, SPTBN2, LRRC23, WHRN, MAPRE3, IGHM, CD7, SIK3, RGS12, LINC03124, SIRT5, GZMM, SCLY, IL1R2, MEFV, DNAI2,
ZBTB44, PAX6, HAS2, TRD, CXCL9, LLGL1, MEG3, LILRA1, PHF7, RAC3, KRT83, R3HCC1L, CALD1, PRIM2, DCAF11, COL6A1, PGLYRP4, NCBP1, PPP1R2C, BTG2, BLTP1, GPLD1, CDH6, APBB2, MMP16,
GJA4, DKKL1, TGFB2, NOS2, CDC25A, GRK2, NTS, CCDC28B, CEP162, NR6A1, CYP2E1, CTDSPL, ALOX5AP, RRBP1, ALDOB, PARP3, HOXA10, NEK9, LUZP4, LILRP2, GRK5, VPREB3, AMPD3, CD101

Decreased expression (96):
- ACIN1 (apoptotic chromatin condensation inducer 1)
- ADAM2 (ADAM metallopeptidase domain 2)
- ADTRP (androgen dependent TFPI regulating protein)
- AFAP1 (actin filament associated protein 1)
- ALKBH4 (alkB homolog 4, lysine demethylase)
- ALOX15 (arachidonate 15-lipoxygenase)
- ANKZF1 (ankyrin repeat and zinc finger peptidyl tRNA hydrolase 1)
- ARC (activity regulated cytoskeleton associated protein)
- ARHGEF26 (Rho guanine nucleotide exchange factor 26)
- B3GNT3 (UDP-GlcNAc:betaGal beta-1,3-N-acetylglucosaminyltransferase 3)
- B4GALT2 (beta-1,4-galactosyltransferase 2)
- C1orf159 (chromosome 1 open reading frame 159)
- CALCOCO1 (calcium binding and coiled-coil domain 1)
- CASP3 (caspase 3)
- CLDN15 (claudin 15)
- CTC1 (CST telomere replication complex component 1)
- DMTN (dematin actin binding protein)
- DYNC2H1 (dynein cytoplasmic 2 heavy chain 1)
- EFNA3 (ephrin A3)
- FAM114A2 (family with sequence similarity 114 member A2)
- FAM184A (family with sequence similarity 184 member A)
- FAM186A (family with sequence similarity 186 member A)
- FBXO31 (F-box protein 31)
- FGF23 (fibroblast growth factor 23)
- FSTL3 (follistatin like 3)
- GALK1 (galactokinase 1)
- GLS2 (glutaminase 2)
- GNL3LP1 (G protein nucleolar 3 like pseudogene 1)
- GPC3 (glypican 3)
- GRPR (gastrin releasing peptide receptor)
- GTF2A1 (general transcription factor IIA subunit 1)
- GUSBP3 (GUSB pseudogene 3)
- H2AC14 (H2A clustered histone 14)
- HIRA (histone cell cycle regulator)
- HIVEP3 (HIVEP zinc finger 3)
- HPS6 (HPS6 biogenesis of lysosomal organelles complex 2 subunit 3)
- HTR1E (5-hydroxytryptamine receptor 1E)
- HYI (hydroxypyruvate isomerase (putative))
- INO80D (INO80 complex subunit D)
- KLF3 (KLF transcription factor 3)
- LHX1 (LIM homeobox 1)
- LINC00597 (long independently transcribed non-coding RNA 597)
- LOC100131532 (uncharacterized LOC100131532)
- LOC202181
- LOXL3 (lysyl oxidase like 3)
- LZTR1 (leucine zipper like post translational regulator 1)
- MAGI1 (membrane associated guanylate kinase, WW and PDZ domain containing 1)
- MCOLN3 (mucolipin TRP cation channel 3)
- MRPS18C (mitochondrial ribosomal protein S18C)
- MTERF4 (mitochondrial transcription termination factor 4)
- NDST2 (N-deacetylase and N-sulfotransferase 2)
- NES (nestin)
- NOL6 (nucleolar protein 6)
- NPFFR1 (neuropeptide FF receptor 1)
- NPIPB15 (nuclear pore complex interacting protein family member B15)
- NUDT6 (nudix hydrolase 6)
- OPRPN (opiorphin prepropeptide)
- PADI1 (peptidyl arginine deiminase 1)
- PDE6C (phosphodiesterase 6C)
- PIK3R2 (phosphoinositide-3-kinase regulatory subunit 2)
- PILRB (paired immunoglobin like type 2 receptor beta)
- PLEKHO2 (pleckstrin homology domain containing O2)
- PRELID3A (PRELI domain containing 3A)
- PRICKLE3 (prickle planar cell polarity protein 3)
- PRMT7 (protein arginine methyltransferase 7)
- RANGRF (RAN guanine nucleotide release factor)
- RHBDF2 (rhomboid 5 homolog 2)
- RHPN1-AS1 (RHPN1 antisense RNA 1)
- RIN2 (Ras and Rab interactor 2)
- RNF2 (ring finger protein 2)
- RNPEPL1 (arginyl aminopeptidase like 1)
- RP2 (RP2 activator of ARL3 GTPase)
- RPL23AP32 (ribosomal protein L23a pseudogene 32)
- RUNDC3B (RUN domain containing 3B)
- SCAI (suppressor of cancer cell invasion)
- SLC17A5 (solute carrier family 17 member 5)
- SLC20A2 (solute carrier family 20 member 2)
- SLC37A1 (solute carrier family 37 member 1)
- SNX15 (sorting nexin 15)
- STON1 (stonin 1)
- TDRD7 (tudor domain containing 7)
- TPCN1 (two pore segment channel 1)
- TRABD (TraB domain containing)
- TRPM4 (transient receptor potential cation channel subfamily M member 4)
- TTBK2 (tau tubulin kinase 2)
- UBTD1 (ubiquitin domain containing 1)
- USP18 (ubiquitin specific peptidase 18)
- VCPIP1 (valosin containing protein interacting protein 1)
- VGF (VGF nerve growth factor inducible)
- WDR76 (WD repeat domain 76)
- WLS (Wnt ligand secretion mediator)
- ZNF16 (zinc finger protein 16)
- ZNF205 (zinc finger protein 205)
- ZNF324 (zinc finger protein 324)
- ZNF37BP (zinc finger protein 37B, pseudogene)
- ZSWIM1 (zinc finger SWIM-type containing 1)
